GSE205913 1 V 0 PALMITIC ACID HUMAN
Homo sapiens, Enrichr library RummaGEO DrugPerturbations 2025

Study: GSE205913
Set type: genes differentially expressed after treatment with a drug or compound
Resource: https://rummageo.com/

Up-regulated or higher (665):
UFM1, CDV3, JDP2, TSC22D2, FADS2, ANKRD40, TRAK1, GID4, PIP5K1A, SOCS3, RIPK2, GFPT2, PPP3CA, SLC25A36, CNKSR3, TVP23B, UCHL1, DLC1, RRAGC, EDEM1, SLC31A1, ZC3H12C, ZNF229, SLC33A1, TMF1,
MYADM, GCC1, KCNJ2, SEC24D, KLHL24, SLC39A14, SOAT2, PRELID3B, DUSP16, STX5, HDGFL3, SERPINB8, TMED2, CRY1, KITLG, LOX, UAP1, VSIG2, EVC2, SQLE, VLDLR, ST6GALNAC3, SH3KBP1, CACNB1, IFNGR1,
CCDC50, PCDHB16, FAF2, TLNRD1, MTHFD2, NDRG1, EVC, RICTOR, PAPLN, SRC, IL1A, ZCCHC7, CDPF1, SERP1, RAP1B, XPOT, TICAM1, NEDD4L, PXDC1, FUBP3, RAPGEF1, TCEA1, LATS2, ATP2A2, PRNP,
SLC7A5, B3GNT5, TUBE1, LARP1B, GPRC5A, KDELR2, ZNF419, TFEC, DYRK1A, C10orf88, NFKB2, FICD, ALCAM, LDLR, TXNRD1, PLK2, SOCS2, TENM3, NIBAN1, BRPF3, DSCAM, ATP11B, VPS26C, ADAM17, SLC38A2,
SRXN1, MOGAT2, SLC43A3, PYCR1, ODAPH, DYNLT3, ATXN2L, ANKRD11, CAMSAP1, OSBPL2, HSPA9, LZTFL1, HKDC1, ARHGAP24, ARL8A, PTPN11, TNFRSF10B, AARS1, CYBRD1, BNIP2, MKX, TAX1BP1, DUSP5, ARHGEF2, TARS1,
YME1L1, PPP4R2, DLGAP4, SCD, COX19, UBE2H, DRAM1, MVD, ZNF568, CALCOCO2, ERN1, GARS1, ZBTB21, PWP1, PSAT1, LOC102724560, SLC35G2, SNX14, SLC1A4, TSPYL2, ZNF140, AGFG1, LONP1, YIPF5, CALCRL,
CD46, MCL1, INPP5A, JUND, ZFAND1, FOSL2, STARD4, AK1, RASSF8, SSR3, ELL2, LRRC59, PODXL, MSMO1, CFAP73, TAB2, GFPT1, IBTK, IL4R, MARS1, DUSP12, ERBIN, SAMD4A, CEBPG, ARHGAP32,
MAFK, ATF3, SC5D, RFK, ZNF598, BCL2L1, CDC42EP1, CDYL2, KDM7A, CNST, AAK1, ZNF217, HMGCS1, KPNA4, SMAD2, MOSPD2, SLC1A5, HGS, SLC6A9, HYOU1, FNBP4, NR3C1, EPRS1, DENND5A, STX12,
MARK3, USO1, UGCG, MXD1, SPRY4, KDM5A, ACBD3, NEURL3, HIVEP2, SIRT1, SLC3A2, WDR26, RRN3, ZNF697, LYSMD3, KLF11, CYTH2, SLTM, COG3, FLT1, RASGRP3, ETS1, JOSD1, MYO1E, DNAJC3,
SESN2, SLFN11, SETD5, ICAM1, SECISBP2, ATF4, RNF11, NFKB1, ESCO1, GNA13, XBP1, TBC1D9, PPP4R3B, HDAC9, ETS2, SELENOS, ABHD4, TNFSF18, CCND1, SPIRE1, SLC52A2, UGDH, CREB5, SYT1, MYCT1,
PLEKHO2, SLC17A9, PHLDA1, OGA, DUSP3, GOLGA2, ITPRIP, GOLGA3, CCNL1, STK40, NCK1, IRAK2, ZBTB7B, SPRY2, BHLHE40, IDI1, BECN1, H1-0, TSTD2, RDH11, TMEM70, SGTB, FOSL1, WDFY1, NFKBIZ,
CXCL1, AP4E1, TNPO1, SARAF, WWC2, BTN2A1, KLHL5, PVR, CSNK1A1, AP5Z1, EIF3J, MAP4K4, LMBR1, ATP1B1, MAFG, CREBRF, GPR176, PHLDB1, CHD1, PLIN2, LARP1, EGR1, SSH1, SQSTM1, MYC,
PICALM, NR4A1, NFKBIE, STT3A, SLC7A11, NRCAM, TGIF1, FDFT1, ALG11, NFIL3, CCL2, LURAP1L, BLZF1, SIAH2, ALG2, SELE, SLC4A7, RNASEH2A, KLF9, HSD17B7, MYO1D, MEX3C, UBE2D3, CYP51A1, TES,
MAP1LC3B, LRRFIP2, PLAUR, GGNBP2, LRRFIP1, CHMP1B, BRD2, PHLDA2, VMP1, RTN4, CRMP1, LPIN1, CCPG1, NID2, PPP2R5B, MTMR6, LMAN1, TNFSF15, ZFR, RFLNB, PHGDH, BRD4, BHLHA15, MEF2A, CCDC149,
PRDM4, SREBF2, RELB, NAA35, DERL1, PNPLA8, PSEN1, SARS1, NUP58, SLC7A1, TMEM87A, NAV3, EIF4EBP1, S1PR1, HERPUD1, METAP2, CPEB4, PCDH1, RAPGEF5, ELOF1, ERRFI1, RDX, NFXL1, TRIB3, DOK7,
NDEL1, RNF41, MBNL1, CNOT6L, TMED10, HINT3, VCAM1, HSPA13, FAM163A, OSGIN1, TRIM16, GTF2A1, BAZ2A, SAMD8, DDIT3, CCDC174, DNAJB11, TNFAIP3, PPP1R15A, ADAMTS1, CSGALNACT2, SERINC3, SH3BP5, MERTK, LACC1,
RAPGEF2, BMP2, MAP1B, CSF1, PGM3, NAMPT, PLA2G4C, MYEF2, IFRD1, TMEM47, ZFAND5, MCAM, CYSTM1, OPTN, SGPL1, SBNO2, ACVR1, PANK3, CCDC47, JUN, RBM39, CDKN2B, NRBF2, PLEKHA1, MEF2C,
THBD, YIPF6, TMED5, SEL1L, NPC1, ZSWIM8, SLC38A1, SEC63, PTGS2, TNIP1, GCLM, RAB35, EXOSC6, RPN1, ACADVL, HMOX1, TRIB1, DCUN1D3, MMP10, SMAD1, CANX, KLF3, SPART, RHOQ, PPY,
TMED7, AKIRIN1, RGMB, NT5C2, SYNE1, N4BP2L2, SEL1L3, MEF2D, ECPAS, STK10, ZFP36, CDR2, GDF15, SLC2A3, ANO6, RNF6, KMT5A, EIF5, PMAIP1, CXCL3, INSIG1, MAFF, TFF2, ZNF557, IPMK,
RAP2B, ZNF623, MON1B, CLIP4, RUSC2, ZNF324, CCSER2, ARFGAP3, DHX40, SLC6A6, RANBP9, CLINT1, BIRC2, RASGRF2, VEGFA, E2F7, SEC23B, FOXO3B, USP36, PLAU, RIPOR1, MSX1, ANXA1, KCNT2, PMM2,
PSPH, AKAP12, ELOVL5, LRCH2, SLC2A6, UACA, RNF111, FBXO8, SYNE3, GPT2, TMEM154, CCNI, STRN, ARMCX3, HECW2, NUCB2, MMP1, SLC26A11, PAFAH1B1, MID1IP1, NARS1, ACSL3, HLX, SMARCD1, PTPN14,
EPHA2, KLF6, LONRF1, BLTP3A, WIPI1, SLC35F6, IL6, RAPH1, ARHGAP9, RB1CC1, KLHL21, DSE, GOLGB1, RASSF1, ZMYND11, ZNF664, TNFAIP1, SYVN1, UBE2J1, ETF1, STRADB, CDK17, SLFN5, ABL2, STX11,
JADE1, GSR, SHMT2, PCK2, HSPA5, RALA, BCL6B, LOC102724428, WAC, ITPKB, KIF13A, KCMF1, EIF2AK3, PRMT2IP, CYLD, LARS1, SURF4, VPS37B, ZSWIM6, CHAC1, TMEM41B, DCBLD2, YPEL5, ANTXR2, SLC12A2,
RAB5A, SNX9, TMEM167B, WARS1, GRPEL2, DHCR7, PLPP6, ARID5A, LAMP3, STC2, APPBP2, TRAK2, NQO1, BCAP29, HMGCR, GBE1, NFE2L2, CREB3L4, SERINC1, DAB2, MMP14, FZD4, ADIPOR2, MRNIP, GOLGA4,
ZFAND3, RCAN1, ACSL4, OSBP, UVRAG, MACO1, ARL4C, HSFX4, HBEGF, DDIT4, MTSS1, RND3, CSNK2A2, INTS6, RUNX1, IARS1, TP53BP2, WSB2, FILIP1L, ARL5B, SETD7, KLF4, SPAG9, DNAJC10, CD55,
YARS1, DDR2, GTPBP2, NFE2L1, TKT, TERF2IP, KDM4A, YRDC, RUSF1, DNAJB9, SEC61A1, PTX3, CDK6, SREBF1, KLF7, P2RX4, COPA, MSL2, SMG9, NUAK2, TMEM39A, PLEKHG1, ZNF148, BEST1, RNF115,
NFKBIA, MUSK, DNAAF9, ARCN1, NFX1, SH3RF3, CARS1, WDR45B, ATP8B1, ASNS, NEDD9, GOLT1A, AGO4, MTDH, CEACAM19

Down-regulated or lower (314):
IL1R1, ENO1, SOX18, TMEM109, EID1, E2F4, MDH2, CABLES1, EPHB4, SRP9, PDGFRL, POLE, TGM2, EHD2, SRSF2, ADAT2, FANCA, POLE3, AK5, PGAM4, MRPS34, HAT1, MLEC, POTEF, DBN1,
HHIP, ERG, KPNA2, PCNA, SUPT16H, RRM1, LMNB2, SLC38A10, MCM10, RAD51, DNAJC5, EZH2, STON1, EEF2K, SUOX, GIMAP4, SNRPD2, HOXA5, EFNA5, C19orf53, WDR1, LRRC45, ADAMTS7, FANCG, LHX6,
APOBEC3C, FRMD8, SPATA31E1, CTU2, FAM43A, PPA2, TUBB4B, GATA3, DGLUCY, KRT18, KIF22, MYH10, ENG, CLDN11, HACD3, SPNS2, PALMD, GINS2, LY6E, C1GALT1C1, SRRT, SMAD6, FAM78A, LFNG, ENC1,
MYCBP, PHETA1, TRIM22, HMGB1, PREX1, CEP78, PRXL2B, MAFB, MDN1, TNFRSF11A, NR2F2, MSH6, PKMYT1, KCNH8, FIGN, DPY19L1, EHMT2, TGFB1, DPYSL2, RNPEP, MAGED1, SCARA3, CSE1L, GATA5, DDX60L,
CTSC, EFEMP1, SLC43A2, CFI, ZNF395, BCAR1, PCDH10, TUBB, RNF144B, POLD2, LTBP3, GSTK1, DIPK2B, ARRB1, TUBA4A, MARVELD1, SSBP3, ASF1B, SHMT1, MCM3, ART4, H2AX, NUAK1, MTHFD1, FRY,
NUP93, ID1, TACR1, LPCAT2, SCD5, PMF1-BGLAP, GIMAP8, MYBL2, CBX2, FNBP1L, NIBAN2, NASP, DNAJB4, DNMT1, FEN1, PSMD2, GALNT1, ERLIN1, PIK3CG, SPARC, EXOC3L1, SEMA6C, GIMAP1, NDRG4, PRSS23,
PPIL1, NREP, MLXIP, PXMP2, GALNT11, RBM19, GINS3, LAPTM4B, DNAJC9, PRXL2A, ITGA5, GDE1, CHAF1A, TPI1, NME1, CAVIN1, GIMAP6, CRTAC1, SRPX2, STEAP3, ENDOD1, ALDH1A1, NFIB, EFTUD2, SULT1B1,
TSPAN11, SUN2, MCM4, DUSP6, CNTNAP3, PFAS, PKM, CHST1, RRM2, POLR1A, GIPC2, GBP2, MGAT5, TRIM14, BIRC5, TXNDC5, XRCC5, ACOT7, RAB33B, CAPNS1, PXDN, TSPAN5, SMOX, STMN1, IPO8,
MANSC1, LRP5, UBTF, SOX13, KCTD12, GMNN, IGSF9, CAPN11, CDCA7, MCM7, CAVIN2, PARP1, GIMAP5, TRIM28, GIMAP7, COPG2, GALNT2, SLC25A15, FKBP7, NECTIN1, ECSCR, DYNC2I2, ZWINT, EI24, MCM6,
MAP2K6, CCNB2, SUFU, NSMCE1, PSME3, MFNG, TACC3, LDHA, COL13A1, ANP32A, FZD8, NYNRIN, TCTN3, GOLM1, STAB1, CDC45, THOP1, TBL3, PMPCA, CD59, MGAT4A, NDUFV1, LRATD2, ALDH1A2, UHRF1,
DIXDC1, TOR3A, AGFG2, RTL10, CASP2, ANXA11, LPCAT1, CERCAM, GDPD5, MCM5, HAS3, NCAPD2, TMPO, PUS7, PIK3R3, NANOS3, SLC29A1, TYMS, TUBA1B, IPO4, SORD, HDGFL2, TMEM273, PRR29, LMNB1,
RGS4, CGNL1, ARL6IP1, ARHGDIB, MEGF8, TCF19, MEST, RAD54L, WDR18, CHID1, LAGE3, NRARP, YLPM1, CYBA, UXT, YWHAE, ANGPTL2, CBX5, ZBED1, TNFSF10, TMT1A, MEIS2, SF3B3, UNG, CAV1,
NUDT4, GRAMD1C, KIF20B, VRK1, SELENOP, EXO1, TMEM88, SESN1, TK1, CAPN1, LOC102724023, NUMA1, PAICS, SERBP1
